Bestatin (hydrochloride)_HT-29
Homo sapiens, Harmonizome dataset Tahoe Therapeutics Tahoe 100M Perturbation Atlas

Bestatin (hydrochloride) perturbation in HT-29 cell line (Tahoe Therapeutics)

Set type: drug perturbation
Association: gene-drug perturbation associations by differential expression of gene following drug perturbation
Measurement: gene expression by RNA-seq

Increased expression (100):
SLC12A2, HSP90AB1, PABPC1, TXNRD1, LMO7, LYZ, PLAUR, STK24, MSN, EZR, ATAD2, FAT1, RPL21, TNIP1, SET, PPP1R15A, TPM3, SERPINA1, TMC5, NPM1, FOSB, PTPN12, KRT18, MCL1, NSMCE2,
EIF3A, GCLC, TJP1, POTEF, ANXA11, ABHD2, LRBA, TM9SF3, HSP90AA1, PTK2, NAMPT, TRAPPC9, EEF1G, EGR1, ARHGEF12, HUWE1, RTN4, RPS18, CSNK1A1, PLEC, DNAJC5, HNRNPA1, EIF4G2, CTNND1, ST14,
ST3GAL1, YBX1, SFPQ, KRT8, ITPKC, TBL1XR1, SEPTIN9, EIF4B, CHD7, EEF2, MYH9, MYO5B, MACF1, SMAD3, YPEL2, TAF15, VEGFA, TBC1D8, FTH1, AGO2, IMMP2L, ELF3, CLDN4, WWC1, CHD4,
HNRNPU, HNRNPDL, AKAP13, CANX, PDE4D, EIF4G1, PLK2, FOS, TSPAN3, EPS8L1, PCBP2, RALGAPA2, PTGES3, ACTR3, PDZD8, ACTR2, ASAP2, ITGB1, MBNL1, ENO1, CALR, RPL7, IPO7, SKIL, JMJD1C

Decreased expression (100):
TPT1 FTL NDRG1 HSPA5 GARS1 INTS6 GAPDH HSP90B1 SLC45A4 KDM3A FBXO32 RAB1A IARS1 RTN3 TNFRSF21 TMSB10 ASNS ERRFI1 MORF4L2 RPLP1 RPL34 GNAS HM13 RPS24 GFPT1
KDM5B FAM13A H1-0 FRY KRT20 IFRD1 RPL13A KLF5 DDIT3 AGR2 SLC7A1 MKNK2 PRELID2 MYH14 NUFIP2 RPL28 PIK3C2A TRA2A SEC31A RPS21 ACTG1 KMT2C MXI1 STAU1 SEC24A
TAF1D ARL6IP1 RRBP1 HIVEP1 CALU GSN LARP4B ARHGEF28 DNAJC3 ARF1 WDR45B CDK13 SERF2 RPS3 LOC112694756 ZC3HAV1 MBD5 P4HA1 UBE2B ANXA2 PJA2 KLF6 USP3 FAM162A TMEM263
RPL30 ANKHD1 RPL12 SEPTIN2 PTPRF NT5C2 ELL2 NPR2 SLC9A1 TMEM41B ARHGAP32 PIAS1 TRPM7 ATF3 TMEM65 TFRC ZSWIM6 HMGB1 TAS2R14 NT5DC3 GOLGA4 ARID4B ATP1B1 EPB41L5 LRRC23
